Organism: Homo sapiens
Source: Enrichr library LINCS L1000 Chem Pert
Set type: genes differentially expressed after treatment with a drug or compound
Resource: https://clue.io/

Up-regulated or higher (131):
AAGAB, ABCA5, ABCA6, ADAMTS7, ADCY2, ADH5, AGL, AK2, AMFR, ANKRA2, AQP1, ARHGAP12, ARHGAP25, ARHGDIA, ARID1A, ARIH1, ASB4, ASXL2, ATP11A, ATP13A1, ATP2B1, ATP2B2, ATP2C1, BAHCC1, BEND5,
BMP7, BTBD3, C2CD5, C5, CA14, CACNB2, CACNG4, CACNG5, CALU, CAPG, CARMIL1, CAT, CCDC22, CCDC81, CCHCR1, CCL25, CCR3, CCR9, CD7, CDC40, CDH3, CDK10, CDV3, CEP76, CHRNA9,
CHRNG, CLN5, COL1A1, DEPDC1, DNAI2, DNAJB4, DPYSL3, DTNA, ECEL1, EDA, EDEM3, EIF1AX, ELAVL1, EMC7, ENDOU, EPHA3, ERAP1, ERBB3, ERG, FAM149B1, FBXL12, FBXO9, FN1, FNDC4, GAS8-AS1,
GP2, GPR22, GRTP1, HAVCR1, HEBP1, HEMK1, HLTF, HNRNPH2, HOMER2, HSD17B11, IFNA2, IL17RC, INVS, JPT2, JUN, KAZALD1, KIF5C, LAP3, LDB1, LDLRAP1, LIMCH1, LSM14A, LST1, LTA, MAP2K2,
MNAT1, MST1R, NCR3, NPRL3, NXT1, P4HTM, PHKB, PLP1, PLS3, PPFIBP1, PTK2B, REG1CP, RFX1, RNF34, SOS2, SOX11, SPEN, TBC1D1, TCERG1, TJP1, TLCD3A, TRAPPC3, TRIM13, UBE2C, UBQLN2,
WASHC3, XK, ZNF287, ZNF821, ZNF83, ZNF91

Down-regulated or lower (54):
- ACTR5 (actin related protein 5)
- ADAMTS8 (ADAM metallopeptidase with thrombospondin type 1 motif 8)
- ADK (adenosine kinase)
- ANAPC5 (anaphase promoting complex subunit 5)
- AOAH (acyloxyacyl hydrolase)
- APOC4 (apolipoprotein C4)
- ASF1A (anti-silencing function 1A histone chaperone)
- ASGR2 (asialoglycoprotein receptor 2)
- AURKA (aurora kinase A)
- BRCA2 (BRCA2 DNA repair associated)
- CRLF1 (cytokine receptor like factor 1)
- CTNNA1 (catenin alpha 1)
- CTTN (cortactin)
- DCAF7 (DDB1 and CUL4 associated factor 7)
- DCAF8 (DDB1 and CUL4 associated factor 8)
- DDAH1 (dimethylarginine dimethylaminohydrolase 1)
- DDX27 (DEAD-box helicase 27)
- DGCR6L (DiGeorge syndrome critical region gene 6 like)
- DGCR8 (DGCR8 microprocessor complex subunit)
- DLK2 (delta like non-canonical Notch ligand 2)
- EED (embryonic ectoderm development)
- EGFR (epidermal growth factor receptor)
- EIF5B (eukaryotic translation initiation factor 5B)
- EPS8 (EGFR pathway substrate 8, signaling adaptor)
- ETF1 (eukaryotic translation termination factor 1)
- GATA3 (GATA binding protein 3)
- GFPT1 (glutamine--fructose-6-phosphate transaminase 1)
- GM2A (ganglioside GM2 activator)
- GMFB (glia maturation factor beta)
- GP9 (glycoprotein IX platelet)
- GPR135 (G protein-coupled receptor 135)
- HSPH1 (heat shock protein family H (Hsp110) member 1)
- IFT74 (intraflagellar transport 74)
- IGHM (immunoglobulin heavy constant mu)
- IL12A (interleukin 12A)
- KAZN (kazrin, periplakin interacting protein)
- KIR3DL1 (killer cell immunoglobulin like receptor, three Ig domains and long cytoplasmic tail 1)
- KLHL22 (kelch like family member 22)
- KLHL26 (kelch like family member 26)
- LHCGR (luteinizing hormone/choriogonadotropin receptor)
- LHX1 (LIM homeobox 1)
- LINC01565 (long independently transcribed non-coding RNA 1565)
- MELK (maternal embryonic leucine zipper kinase)
- MKNK1 (MAPK interacting serine/threonine kinase 1)
- MSH6 (mutS homolog 6)
- NPBWR2 (neuropeptides B and W receptor 2)
- NRIP3 (nuclear receptor interacting protein 3)
- PLK1 (polo like kinase 1)
- PRMT8 (protein arginine methyltransferase 8)
- QTRT2 (queuine tRNA-ribosyltransferase accessory subunit 2)
- RAB27A (RAB27A, member RAS oncogene family)
- UBE3C (ubiquitin protein ligase E3C)
- VCL (vinculin)
- ZNF132 (zinc finger protein 132)

Gene list: CPC006 NCIH596 6H-curcubitacin i-10.0
